# galangin

Organism: Homo sapiens
Source: Harmonizome dataset LINCS L1000 CMAP Chemical Perturbation Consensus Signatures
Set type: small molecule perturbation
Association: gene-small molecule associations by differential expression of gene following small molecule perturbation
Measurement: gene expression by L1000 assay

A 7-hydroxyflavonol with additional hydroxy groups at positions 3 and 5 respectively. (Chemical Entities of Biological Interest Ontology, CHEBI_5262)

Increased expression (7):
PCK2, SHMT2, E2F2, EMX2, PSAT1, EIF4EBP1, PHGDH

Decreased expression (6):
DOLK, SNAP25, HSPA8, H2BC12, PIK3IP1, PNPLA3
